AB-57-IZ37_0.01uM
Homo sapiens, Harmonizome dataset NIBR DRUG-seq U2OS MoA Box Gene Expression Profiles

Dose=0.01uM (Novartis)

Set type: drug perturbation
Association: gene-drug perturbation associations by differential expression of gene following drug perturbation
Measurement: gene expression by RNA-seq

Increased expression (26):
CFAP53 UQCRQ FAU POLR2L RPS17 RPS12 CSF3 UQCR11 RPS23 CD63 RBX1 RPS13 POLR2G DDTL RPS27A LSM7 ELOB CCNB1 NPC2 NDUFS5 NDUFB11 MRPL13 NDUFB6 COX6C ARL14
ROMO1

Decreased expression (17):
PKM, CLN6, PTPRN, GNS, FARP1, PRKCSH, TLN1, COL4A2, EEF1A2, SHISA4, SCRN2, FLNA, RALY, ACAA1, PPM1G, PCED1A, CIZ1
